Organism: Homo sapiens
Source: Enrichr library Microbe Perturbations from GEO
Set type: genes differentially expressed after infection
Resource: http://www.ncbi.nlm.nih.gov/geo/

Up-regulated or higher (237):
HSPA1B, GNB2, ITGA5, IFIT5, MIR4435-2HG, MT1X, H2AC19, PTGS2, ACTB, ITGA2, IRF9, ANXA2, SERPINE2, TENT5A, SECTM1, HSP90AA1, TMEM158, CCN1, CMPK2, CD55, DDX60L, MT1H, PARP14, ALDOA, UBE2C,
OAS3, PLS3, APOL2, PSMB8, IFIT3, UBE2L6, RTP4, USP18, ZNFX1, PMAIP1, WARS1, MYD88, STEAP1, PLSCR1, IFI30, NBPF15, IFI35, STC1, NLRC5, RPL41, ACTG1, MSN, UBA7, PSMB9, ID3,
NRBP1, TGM2, RNF213, PLOD2, NT5E, ITPRIP, LGALS3BP, IFIT2, DKK1, MMP1, CCND3, VEGFC, HLA-G, GJA1, NEK7, RBCK1, ISG20, SMARCA5, NEFM, GRINA, IER3, BTN3A2, DUSP1, PKM, UHRF2,
RALA, RPSA, CTPS1, FGF2, MX1, NAGK, HERC6, CHMP5, IFI16, PLA2G4A, BIRC2, SPHK1, SHISA5, GAPDH, FOSL1, CD274, UBC, GBP1, TRIM5, LY6E, PNP, HLA-C, MT2A, GPRC5A, IER2,
BNIP3, THEMIS2, MT1G, ATF4, H3-3B, HLA-A, DDX60, PLEKHA4, LAP3, HSPA8, IFIH1, TUBB4B, BDNF, SP110, RPL23A, ARMCX1, IRF7, ISG15, TAP1, RIGI, DENND5A, TREX1, MX2, LOC100505584, EIF3D,
OASL, APCDD1L, TMSB10, TRIM25, RPL36, HLA-E, IFITM3, B2M, IFI6, OAS1, PLAT, PODXL, TRIM22, APOL1, TNFRSF12A, COL6A3, SLC25A28, HLA-F, LOC389199, SAMD9, SAMD9L, UCHL1, ENO1, IFIT1, KLF4,
TUBA1B, TUBA1C, LDHA, PARP12, HK2, PGAM1, TGFBI, PSME2, GLRX, HERC5, LGALS1, HLA-B, CCL5, MRPL17, SERTAD1, TDRD7, MELK, IFI44, GMPR, ESM1, DNAJA1, PLAUR, TRIM21, NME1, RNF149,
KLF6, IL6, CKS2, GSTO1, DCAF6, TUBB3, GBP3, STAT2, SAMHD1, TFPI2, RND3, VIM, MT1E, NMI, PPA1, PPIA, MT1HL1, DTX3L, OAS2, MT1F, CNP, HLA-J, PARP9, DOK1, SLFN5,
SHFL, MRPS6, RSAD2, PNPT1, HMOX1, NPTX1, TNFSF13B, RSPO3, BST2, SLC7A5, IFI27, PSME1, GNG5, STAT1, ZC3HAV1, IFITM2, XAF1, CTSL, TUBA4A, IGFBP6, MLKL, TUBB, SLC71A1, TLR3, LOC100288985,
ADAR, IFI44L, PFKP, EIF2AK2, TMEM140, EPSTI1, PHF11, SLC1A1, IFITM1, RPLP2, TIMP1, MT-CO2

Down-regulated or lower (363):
ACAT2, ACO1, ACTA2, ACTBP9, ADAMTS5, ADD3, ADM, AHR, ALDH9A1, AMZ2, ANK3, AP2M1, ARL6IP5, ARMCX2, ARPC1A, ARPC2, ARPC3, ARSJ, ATP5F1A, ATP5F1B, ATP5MK, ATP5PB, ATP5PF, ATP6AP1, ATP8B1,
ATRAID, BEX3, BGN, BLOC1S5, BNIP3L, CALD1, CALM2, CANX, CAPN2, CAPNS1, CAV1, CAV2, CAVIN1, CCDC80, CCDC92, CCN2, CCNG1, CCT3, CD248, CD63, CD81, CD99, CDKN1A, CEMIP, CFL2,
CHCHD2, CITED2, CLDN11, CNN2, COL12A1, COL1A1, COL1A2, COL3A1, COL5A1, COL5A2, COL8A1, COMMD6, COPB1, COPS5, CORO1C, COX6C, COX7A2, COXFA4, CSDE1, CXCL12, CXXC5, CYBRD1, CYP51A1, DANCR, DCN,
DNAJB4, DPYSL2, DSTN, DSTNP2, DYNLL1, EEF1A1, EEF1B2, EEF1G, EEF2, EFEMP2, EHD2, EIF3CL, EIF3H, EIF3L, EIF4A2, EIF4H, EPS8, EXT1, F2R, FAM114A1, FAM171A1, FAU, FBN1, FDFT1, FDPS,
FERMT2, FHL1, FHL2, FJX1, FLNA, FN1, FRMD6, FSCN1, FSTL1, FTH1, FTL, FZD2, G6PD, GABARAP, GASK1B, GBE1, GET1, GLO1, GNG11, GNG12, GPX4, GPX8, GTF2IP1, GTF3C6, H3P6,
H4C3, HEBP1, HMGCS1, HMGN1, HMGN2, HNRNPA1, HNRNPA3, HNRNPC, HNRNPK, HSPB1, HTR2B, HTRA1, IARS1, IDI1, IGFBP3, IGFBP4, INSIG1, ISCU, ITM2B, JAG1, KCNE4, KDELR2, KDELR3, KIF5B, KRT18,
KRTAP1-5, LAMB1, LAMC1, LASP1, LDHB, LGALS3, LOXL1, LPAR1, LRRC17, LUM, LUZP6, MAGED1, MAP1B, MARCKS, MEOX2, MEST, MGST1, MICAL2, MIF, MLF2, MLLT11, MMADHC, MORF4, MORF4L1, MRFAP1,
MRPL3, MRPL36, MRPS24, MSMO1, MT-CO1, MT-ND3, MXRA7, MXRA8, MYL9, MYO1B, MYOF, NAP1L1, NARS1, NDUFA12, NDUFA13, NDUFB10, NLRP1, NME4, NORAD, NQO1, NR2F2, NREP, NRP1, NSA2, NUPR1,
OAZ1, ODC1, OST4, OSTC, P4HB, PABPC1, PABPC3, PABPC4, PALLD, PAMR1, PAPSS2, PARK7, PCDH18, PCDH9, PCOLCE, PDGFC, PDGFRB, PDHB, PDIA5, PDLIM2, PFN1, PFN2, PLPP3, POLR2L, POSTN,
PPDPF, PPIB, PPP1CB, PRDX5, PRRX1, PTX3, PXDN, RAB13, RAB1A, RAB34, RAP1B, RCN1, RCN2, REEP5, RELN, RGS4, RGS5, RHOA, RNASEK, RPL10A, RPL11, RPL13AP6, RPL15, RPL18, RPL19,
RPL22, RPL22L1, RPL23, RPL24, RPL26, RPL27, RPL27A, RPL29, RPL3, RPL30, RPL32, RPL35, RPL36A, RPL39, RPL4, RPL5, RPL6, RPL7, RPL7A, RPL9, RPLP0, RPLP0P6, RPS11, RPS13, RPS14P3,
RPS16, RPS17, RPS20, RPS25, RPS26, RPS27, RPS27A, RPS27L, RPS29, RPS3, RPS3A, RPS4X, RPS5, RPS6, RPS7, RPS8, RRAS2, RTN4, SACS, SCD, SDCBP, SEC22B, SEC31A, SEC61A1, SELENOF,
SERINC1, SERINC3, SERPINH1, SET, SKP1, SLC25A3, SLC25A6, SLC38A2, SMS, SNAI2, SNHG6, SNHG8, SNRPD2, SOCS5, SOD1, SRP14, SRP9, SRSF9, STC2, STUB1, SUMO2, SUMO4, TAX1BP3, TCEAL3, TGFB1I1,
THBS1, THBS2, TKT, TMA7, TMED2, TMEM200A, TMEM230, TMEM258, TMEM263, TNFRSF10D, TNFRSF11B, TOMM7, TPM1, TPM4, TRAM2, TRMT5, TTC3, TUBA1A, TUBB6, TXNL4A, UBA52, UBB, UBE2E3, UGCG, UGDH,
UQCRQ, VCL, VWA5A, WSB2, YBX1, YWHAB, YWHAE, YWHAG, YWHAQ, YWHAZ, ZMPSTE24, ZNF320, ZYX

Set: Trypanosoma cruzi_human_smooth muscle_GSE13791_microbe:245
Study: GSE13791
